CPC009 A375 6H-BRD-K14788918-10.0
Homo sapiens, Enrichr library LINCS L1000 Chem Pert

Set type: genes differentially expressed after treatment with a drug or compound
Resource: https://clue.io/

Up-regulated or higher (43):
C19orf53, PLCE1, ASRGL1, AKT1, BIRC2, PKP3, POLE2, KIF5C, H4C4, STIMATE, EDA, ANAPC13, CD3E, CENPS, VWA7, HTR3A, HTR2C, SNCA, IGFBP1, AURKA, GRN, GTF2H3, ADH5, FAIM, C5,
CCDC144A, BAX, NKAPD1, PPP1R17, PLS1, ABCA4, DCK, CUL9, CDKN2D, CNOT8, SMNDC1, YJU2, ACVR1, ARID1A, UBE2C, GHR, BCL7A, TLCD3A

Down-regulated or lower (16):
ABI2 AMDHD2 ANAPC5 ANKRD2 APPBP2 BAZ2A COPS8 CTNNAL1 EGFR HROB HSPH1 LPGAT1 MELK OR10J1 OXCT1 ZNF862
